Organism: Homo sapiens
Source: Harmonizome dataset LINCS L1000 CMAP Chemical Perturbation Consensus Signatures
Set type: small molecule perturbation
Association: gene-small molecule associations by differential expression of gene following small molecule perturbation
Measurement: gene expression by L1000 assay

Increased expression (240):
CSNK2A2 RPS11 ACVR2B DNAH7 TRRAP TRANK1 MCF2L NPEPPS TAF1D HERC2 USP24 DIP2C DTX4 SLAMF8 THTPA SASH1 ZDHHC11 WIPF2 SCAF8 BECN1 BHLHE41 CDH3 ANKRD10 EPOR PLCE1
PGM1 RPS3 TRIM66 LRRK1 CUX1 NME5 SYT11 PDZD8 RPL13 RPS19 ATP7B FUCA1 HECTD4 SLC37A1 ZNF506 LRPAP1 JUN STAU1 XPC ATXN7 RBM6 INSR MAGED1 DNAI1 MYCBP2
RPLP2 DCP1A GATA2 BLMH ATP10A ZNF274 RUFY3 ZNF337 PRSS23 FARP1 MAP3K8 CHD4 KMT2A NPC1 MFHAS1 NUP133 EBLN2 NCOA6 C8orf44 SPAG4 BBS1 FNBP4 CLDN10 CDH22 KIF13B
CPD STIMATE UVRAG TUT4 DOCK9 MLXIP GP1BA WBP1L HTR2B IQCK UPF3A LDHB PSMD11 AIFM1 SIK2 ZNF592 SEC31B PCNT ADAMTSL3 THOC2 PRKDC MDM2 IFIH1 CCR2 GDE1
CTSH CCNO SLC22A5 CARD8 HERC1 NUP98 CEP350 SETD5 TULP3 L3MBTL1 SRI PABPC1 OSBPL9 OPHN1 UCHL1 VCAN ATP1B1 FGD6 TNFAIP8 KIF3A AMFR GMPR2 PIK3CG PARP6 DNAAF1
LRBA CSPP1 PTPN1 SZT2 RPAP1 TBC1D9B EIF6 FRMD4B COX15 MAN2B2 GATA3 TFCP2 ZNF224 AMBRA1 EEF1A1 FAM149A GNB5 F13A1 VWA8 CAPN7 GOLGA8A ME3 WDR19 RACK1 CATSPERB
ZNF124 PHF20L1 VPS13D FOXJ1 LYN CAPN3 NNT TMEM212 MBNL2 PITRM1 SOD1 TEKT2 SERPINB4 NFAT5 SMARCA4 PURA NDUFV1 GNG7 TSPOAP1 HSD17B12 ALOX5 LRP8 SNX1 ST14 RPL38
SIK3 CD38 EGLN1 CYP11B2 RASGRP1 ALDH18A1 TULP4 TMEM135 CCL22 SLAMF1 RPS27A PHC1 TFDP1 TESK2 EDEM1 TSPAN1 FRY LETMD1 CELF1 CASK TACC2 CMAHP SAXO6 SLC35D2 WASHC5
EVL PLCG2 LRIG1 HOXB2 PLPP1 RAB9A ABCC4 BBOF1 USP47 DAPK1 KIF1B C2CD2 ERMAP PWP2 ZNF516 JCAD SLC9A8 ABCC5 UBAP2 MPP1 PDE4DIP BACH2 MTMR4 POLA1 RASGRP3
NKTR KDM5A GCLC FBXL14 AP3D1 SMC3 TMEM243 BAMBI RPS6KA5 NR3C2 OSGIN1 USP16 RNF123 CES3 RPS8

Decreased expression (492):
TES CACNA2D1 GLP2R TLX3 NEUROG2 AVPR2 POU3F3 POU4F3 TRA2B CFP TSPAN2 FCN2 DUSP21 ST8SIA2 OPRM1 CHRNA4 OMP SYNGR4 INSL3 PMCHL1 SOX14 USP27X COL19A1 RSPH6A HK3
SAGE1 OR2J2 KCNH1 ERVMER34-1 CCAR2 FBXO24 CALML3 GLRA1 H2BC17 HRH4 PAGE1 SRY ADGRB2 VNN2 HOXD12 NPC1L1 FST TMA16 TNNI3K PDC LRIT1 FOXD2 NRAP DHFRP3 ZNF471
CCDC134 TAF1B PCDHGA3 PCDHGA1 AMELX SMG7-AS1 PLEKHH3 GDAP1 THAP9 DHODH NEUROD4 ABCG5 KCNC4 HIC1 GRID2 TFAP2A MLLT1 TRIAP1 INSL6 ZFP69B GPR63 KLHDC8A RAB9BP1 LRRC3 TRIM3
POU6F2 NPPC SLC1A7 ATRNL1 B3GALT2 PDE11A PPP1R37 DCC KRTAP9-9 ATXN3L PAPOLB TNFRSF4 CCL23 RIMS1 PTPRZ1 B3GALT1 FUT1 MRPL41 FEZ1 CRYBA4 SCRT1 MYH13 FGF8 DNAJB5 GPR176
IL17B IER2 TRPC5 PCDHGC3 H2BC11 ELOA2 OPN1SW NCBP2 ESRRB PDE6C ADRB1 CMKLR2 COL13A1 GSC2 HOXB8 OR10C1 POU1F1 LPAL2 SLC8A1 CHRNB4 DOT1L FXYD7 BRINP3 CACNA1F JAM2
PRR15L GFRA2 ACTL6A NEUROD1 GABRR1 JPH2 PTH2R GZMM MTTP GAS2 DPEP2 CTAGE11P NPBWR2 ANGPTL8 CCK SPI1 OTUD7B OCM2 ATP8A2 NEUROG3 SLC12A5 GNRH2 CRX HS3ST3B1 HTR7P1
FEZF2 BPNT1 CLSPN PTTG2 EXT1 RFPL1 ZNF391 LBX1 WDHD1 NREP GRIK3 MEST LRP1B PDE5A KCNB2 MRPS10 ZNF749 MTRF1L DDX25 PKD2L2 RRP15 F12 ARHGAP28 MTERF3 MAGEC3
SEC14L4 TBCCD1 CUX2 ARL15 MED20 HTR7 COA7 RPP40 HBE1 HTR1A EFCC1 RFPL1S MBL2 EPHA5 CDH8 ONECUT2 TP53AIP1 ASCL2 MTMR8 SUSD4 TIMM8A UFM1 KRT35 C17orf75 LMO1
SMYD3 HBB GPC5 CPNE6 FOLR3 SPOCK3 CNBP INSM1 SHH CFHR5 PDE6H MAPK8IP2 OPRD1 TBX5 BFSP2 KCNIP1 ASGR2 CRYBA1 PAK2 ATRAID ASIP LILRP2 ZSCAN12 GTF2A1 RPE65
OR3A1 RCVRN JPH3 NPFFR1 NRXN2 BRSK2 SLC4A10 AADAC MAPK8IP1 HPR ATP8B3 LTB4R EFNA2 DOC2A GRIK1 FRMPD1 AGXT CEP97 ALX4 NPTX1 NDOR1 GABRA3 CA10 HOXA7 DAGLA
PAX7 CETP FETUB KRTAP4-7 KRT12 GS1-600G8.3 PRPH2 TEX13A SNCB HRC OPCML PAX4 ADAM11 CNPY3 TCF21 TAF7L SCNN1D AGBL3 RIT2 HNRNPA3P1 MRPL2 CAMK1G CHRM3 NTN1 CDH9
TXNL4B SUPT3H GCM2 ASB1 UBE2D3 CDON KCTD15 SPMAP2 EPHB3 RASIP1 CDY1 TRAPPC8 HAX1 FGF22 GJA5 CABP2 LY6H GREM2 PMS2P4 SPICE1 H1-5 RARA LAMB4 ACHE PAK1IP1
C6orf15 CAMK4 CACNG4 GADD45A PTMS GARNL3 SLC6A7 IRGC ACTN3 REEP1 SULT2A1 SLC36A1 FKBP1A GPC3 CMA1 DRG1 C8G LRTM1 ADAM2 EIF4A1 PPAT KCNK2 ETNK2 TEX28 LPAR4
PDE12 NME8 RPS6KA6 KCNQ2 NEUROG1 H3-4 NHERF2 VENTXP1 BPY2 S100G NXT1 ZNF407 HOXD3 ADAMTS12 ZNF674 PPEF1 SEZ6L KPTN RDH16 BFSP1 CYP39A1 PRLH AMELY ACKR5 DUSP6
MYH4 LAPTM4A NKX3-2 KLHL7 RHBDL1 ZNF613 BAIAP2 CHRND ARTN SIRT4 RNF7 FOXL1 TEX12 ADAMTSL2 ADAMTS8 MYBPC2 ALOX12B C9 ATG3 SLC25A42 RARS2 IFNA1 KLHDC3 WLS AKR1D1
NR1I3 RAMP2 SHANK1 AGRP ZNF214 RAB11B MYH1 COLEC11 PRDM8 MPPED2 EIF4E LY6G6C LCOR SSTR1 METTL16 ATXN7L1 ASCC3 PKP1 ASB4 GRIN2D BLZF1 HTR2A C4BPB SPO11 NFATC4
THRB ZNF614 INTS7 LDHA HCRT USH2A FBXO4 ZNF780B CYP3A7 CNTNAP2 ARF3 NAGK TCP10L3 PURG FOXB1 MUSK PPP1R2C MCHR1 MAL GPR25 AANAT GNPDA1 COL4A2 STK10 NES
FGF3 EMC6 VAV2 ELOVL4 P2RX6 RNF32 RBFOX1 ZFP37 CFAP68 PON1 GPD1 SNTG2 SPATA31F2P WNT3 LSG1 ZNF549 STXBP5L CLCA3P LIN7C CETN3 ZNF81 OR3A2 UPB1 AIRIM MTSS2
RS1 PAX3 OTOR ZP2 TTTY15 GABRA2 GNG4 TLL1 CACNA1E CA5A GRM7 CENPQ HCRTR2 UTS2 NCS1 NOL3 GNMT TRIM46 POLR3F CCDC177 PHF14 PDHA2 SEPTIN7 VSX1 CALCR
PCYT1B TM4SF5 SCN1B CATSPERG MMP20 H4C7 ASPHD1 CRYBB1 DEK INHBE ERC2 GCNT4 SCN8A GNGT1 BPESC1 TFAP2B TRPC4

Set: BRD-K44643967
